Set: STRN
Organism: Homo sapiens
Source: Harmonizome dataset CM4AI KOLF21J CRISPRi Gene Perturbation Atlas
Set type: gene perturbation
Association: gene-gene perturbation associations by differential expression of gene A following perturbation of gene B
Measurement: gene expression by RNA-seq
striatin, calmodulin binding protein.  (NCBI Entrez Gene Database, 6801)

Increased expression (212):
SRL, SLC6A4, FAM156B, LILRB4, SIGLEC9, XCL2, GYPB, PBOV1, CA6, UBE2U, PAX9, TKTL1, FAM167A, CHRND, CHRNG, SLC26A1, PRODH2, SLC35G5, RRAD, GJB4, TRPV6, MS4A15, ABCA4, STEAP4, SPAG8,
SPDEF, GHRH, ASCL3, NLRP6, CEACAM20, PRR22, THEMIS, SPACA5, TMEM72, PARP10, OCM2, TEX13B, S100A5, HBZ, BFSP2, ZAP70, DNAH8, NYAP2, LOC124900192, STMN4, FIMP1, SMPX, BDKRB1, LOC124903317, ZG16B,
UGT2A1, HNF1A, GBP6, ALPG, LRTM3, SPMIP7, PRR20G, H4C14, ARMH2, H2BW2, CCDC190, LORICRIN, DLK2, GPR132, BLNK, PCDHB11, ARL5C, PCDHA3, CD300LD, HHEX, TBX21, SLC22A16, KRTAP10-10, EDAR, TNFRSF14,
CCR8, APOBEC4, SH3TC2, REC114, TLR7, MEOX1, SCN10A, OR7C1, TMPRSS11A, IL33, CCDC185, SIRPD, HRCT1, CYP1A1, AQP6, CFAP61, DKK4, HDAC5, CST1, EDN3, ZSCAN4, DNAJB13, IL17REL, MS4A2, ITGB2,
KLHL41, RNASE11, ASTL, LMOD3, MAB21L2, COX7B2, MAB21L3, CD244, APOC2, IL19, NIPAL4, IL1B, SPINK9, PLA1A, F2RL3, HMGCS2, EGR3, CABP5, PHOSPHO1, GPR149, ABHD1, REG1A, CASQ2, POU3F2, CD80,
SLC36A2, SLC51B, GOLGA8T, MAGEA10, HEPN1, GREM1, CFP, ANGPTL6, DNAJC22, LRRC25, RBM25, SPRN, AMN, AMH, HSF4, ZMYND10, TPPP3, SCGB1A1, FIGLA, GPR61, PTHLH, INSM1, FOXN4, TMEM107, LRRC19,
B3GAT2, PPP1CC, RIC8A, NR2F6, KMT5C, LGALS7B, C1orf53, TAS2R30, NRROS, ZNF395, CCDC33, ADAT2, ACTN2, CCDC66, ZC2HC1A, PARP9, MYH14, ELL2, GPC5, PCDHA6, INTS15, KRABD2, GP1BB, EXOC3L1, CENPA,
HM13, CTR9, VPS11, C2CD2, ESRRG, TBC1D26, IHO1, ABCA13, GMFG, HSPB2, SPMIP10, CACNA2D4, TUBGCP6, ASPSCR1, NOVA1, SDHC, LSMEM2, CDH26, ZNF441, PCIF1, TSPAN11, IER5L, BBC3, ZNF548, MAZ,
NGRN, KIDINS220, ZNF772, PIGX, ZC3HAV1, CETN3, ZNF675, FHIP2B, PPP2R2C, BSG, CCDC120, ATXN7L3

Decreased expression (95):
- CHRNA10 (cholinergic receptor nicotinic alpha 10 subunit)
- RTBDN (retbindin)
- ZNF503 (zinc finger protein 503)
- FNDC1 (fibronectin type III domain containing 1)
- DUXB (double homeobox B)
- EDN1 (endothelin 1)
- OR52A5 (olfactory receptor family 52 subfamily A member 5)
- PLIN4 (perilipin 4)
- TBPL2 (TATA-box binding protein like 2)
- MYBPC1 (myosin binding protein C1)
- LRRC61 (leucine rich repeat containing 61)
- AVP (arginine vasopressin)
- SPDYE2B (speedy/RINGO cell cycle regulator family member E2B)
- IL17RE (interleukin 17 receptor E)
- CHRNB3 (cholinergic receptor nicotinic beta 3 subunit)
- PSD4 (pleckstrin and Sec7 domain containing 4)
- LHX1 (LIM homeobox 1)
- RAET1E (retinoic acid early transcript 1E)
- OR2A25 (olfactory receptor family 2 subfamily A member 25)
- TMEM229A (transmembrane protein 229A)
- LDB3 (LIM domain binding 3)
- MYZAP (myocardial zonula adherens protein)
- STRC (stereocilin)
- KLRF1 (killer cell lectin like receptor F1)
- OOSP1 (oocyte secreted protein 1)
- ITGAM (integrin subunit alpha M)
- CKM (creatine kinase, M-type)
- P2RX2 (purinergic receptor P2X 2)
- LYL1 (LYL1 basic helix-loop-helix family member)
- VWA3A (von Willebrand factor A domain containing 3A)
- SERPINB8 (serpin family B member 8)
- INPP1 (inositol polyphosphate-1-phosphatase)
- STRN (striatin)
- SLC41A1 (solute carrier family 41 member 1)
- TACC1 (transforming acidic coiled-coil containing protein 1)
- PPFIA4 (PPFI scaffold protein A4)
- C1orf52 (chromosome 1 open reading frame 52)
- SLC25A34 (solute carrier family 25 member 34)
- WDR86 (WD repeat domain 86)
- OXTR (oxytocin receptor)
- HEY1 (hes related family bHLH transcription factor with YRPW motif 1)
- NLRC3 (NLR family CARD domain containing 3)
- ACSS1 (acyl-CoA synthetase short chain family member 1)
- UTRN (utrophin)
- TMTC2 (transmembrane O-mannosyltransferase targeting cadherins 2)
- PRKDC (protein kinase, DNA-activated, catalytic subunit)
- ANGPT1 (angiopoietin 1)
- SLC39A14 (solute carrier family 39 member 14)
- MYNN (myoneurin)
- PDPN (podoplanin)
- SCX (scleraxis bHLH transcription factor)
- BBS10 (Bardet-Biedl syndrome 10)
- GPX4 (glutathione peroxidase 4)
- HCRTR1 (hypocretin receptor 1)
- LRBA (LPS responsive beige-like anchor protein)
- SLA2 (Src like adaptor 2)
- H2BC21 (H2B clustered histone 21)
- RFC5 (replication factor C subunit 5)
- PSMC1 (proteasome 26S subunit, ATPase 1)
- RNASEH2C (ribonuclease H2 subunit C)
- RUBCNL (rubicon like autophagy enhancer)
- ENPP3 (ectonucleotide pyrophosphatase/phosphodiesterase 3)
- CHD4 (chromodomain helicase DNA binding protein 4)
- RILPL2 (Rab interacting lysosomal protein like 2)
- RFPL2 (ret finger protein like 2)
- TMTC3 (transmembrane O-mannosyltransferase targeting cadherins 3)
- ZEB2 (zinc finger E-box binding homeobox 2)
- HLA-DMB (major histocompatibility complex, class II, DM beta)
- CHCT1 (CHD1 helical C-terminal domain containing 1)
- ZBTB39 (zinc finger and BTB domain containing 39)
- TARDBP (TAR DNA binding protein)
- NIPSNAP3B (nipsnap homolog 3B)
- NUAK1 (NUAK family kinase 1)
- RNF2 (ring finger protein 2)
- SLC4A7 (solute carrier family 4 member 7)
- PYDC1 (pyrin domain containing 1)
- EFS (embryonal Fyn-associated substrate)
- ZBTB44 (zinc finger and BTB domain containing 44)
- INPP5D (inositol polyphosphate-5-phosphatase D)
- CTDSPL (CTD small phosphatase like)
- LAMA1 (laminin subunit alpha 1)
- FHDC1 (FH2 domain containing 1)
- TTC23 (tetratricopeptide repeat domain 23)
- ADCK5 (aarF domain containing kinase 5)
- TK1 (thymidine kinase 1)
- ADORA1 (adenosine A1 receptor)
- LRRC36 (leucine rich repeat containing 36)
- ARIH2 (ariadne RBR E3 ubiquitin protein ligase 2)
- ALOX12 (arachidonate 12-lipoxygenase, 12S type)
- AGO1 (argonaute RISC component 1)
- TRAPPC10 (trafficking protein particle complex subunit 10)
- SLC25A24 (solute carrier family 25 member 24)
- SDK1 (sidekick cell adhesion molecule 1)
- TONSL (tonsoku like, DNA repair protein)
- ME3 (malic enzyme 3)
